# SPDEF (DataSet_01_189)

Organism: Homo sapiens
Source: KnockTF
Method: differential expression after knockdown or knockout of a transcription factor or cofactor; direction is not given

Most changed genes, in the source's order (500):
SPDEF, PPP1R7, ACOX2, RASD1, LMNB2, CAV1, MAFB, CEACAM6, SERPINA5, S100A16, CTDSP2, GDF15, ANXA9, DDIT3, PRR7, PTTG3P, CREB3L4, GPNMB, INHBE, TBC1D9, S100A14, PSME3, PTTG1, RPS6KB2, SUSD2,
RAB35, EVL, PAFAH1B1, TGFBI, S100A6, AP1S2, CNTNAP2, CHST7, SERPINA3, SRPRA, SF3A3, PBX3, ISG20, CRISPLD2, CKMT1A, KYNU, PHB1, H4C8, ITPRID2, LYSMD2, SACK1B, CAMK2N1, MT2A, RAB1B, DSCC1,
RPRM, GPR137B, PCP4, PROM2, MT1A, SLC39A6, APOD, BSCL2, KCTD5, CADM1, RRN3, RUSC1, ELF1, H2AC19, FJX1, UGT1A6, CYP2J2, ANKRD33, DCXR, CYP24A1, RENBP, SLC35C1, H2BC8, BLVRB, TFF3,
PDXK, SLC2A10, H2AC18, IGFBP3, NAA38, H2BC11, RNFT1, PPP1R15A, EPN1, SNORA12, MSMB, ITPR3, GPER1, DHRS2, CRY2, TANC2, KRT81, AGO1, ACP6, PABIR2, DDB2, HMOX1, SEL1L3, TBL1XR1, CERS2,
MRPL52, BIK, CDC123, PRODH, BCAS3, CBR3, MINDY1, SUSD1, TMEM26, NBL1, BIRC5, CRABP2, BAMBI, ANXA1, BCS1L, STC1, CALCR, CXCL12, SCAP, PIR, MKNK2, NR1H3, SPC24, JPT1, CYP1B1,
LXN, DNAAF1, PFAS, ATOSA, CDC20, GLRX, SELENOM, TK1, PDXP, RNH1, SCHIP1, H2BC12, FLJ22536, SNAPC5, NMU, SOX4, IRX5, SQSTM1, SSU72, NUAK1, DPM2, H2AX, HAX1, MT1X, SLC24A3,
MB, NEU1, S100A2, TSKU, S100A9, TRIB1, HMG20B, DNAJC12, USP3, KIF21A, TM4SF1, COX20, IER3, MYLIP, PRSS8, B4GALNT1, RRAGD, E2F5, ELF4, FOS, COPS6, HRK, SLC16A9, TRIP13, ANKRD50,
HDAC3, COQ3, H2AC20, LPCAT3, NFIL3, YIF1A, HNRNPC, TMEM150C, MLST8, MOCOS, MAPKAPK3, NRAS, ANKRD1, ADD1, BEX2, TUBA4A, H19, LARP6, EMC9, PCNP, SHOC2, TUBB2B, LOC147727, GPRC5A, NPM3,
NCLN, TMED4, PTGER2, ECT2, JUN, NRCAM, SEMA4A, RHOBTB3, SOX18, AQP3, MACROD1, NDUFB10, VCP, CABLES2, MOB1A, SLC25A36, ALDH1A3, TMEM54, LSM14A, ID3, NECAB1, TP53, FHIP2A, AURKB, ASB9,
MARCKSL1, LMBR1, GULP1, FIBP, TUFT1, DLGAP5, JARID2, H1-2, RNF103, NFE2L2, UBA52, IRS1, ANKRD10, TTYH3, RPS7, VAMP3, CENPU, ZNF286A, CSDE1, ARHGAP19, TP63, VPS37C, BAG3, RAD51AP1, HJURP,
MT1F, TLCD1, AGR2, SELENBP1, MRPL15, FTL, SLC27A3, PIK3R2, GRAMD2B, SCARNA13, IFT56, PTPRG, TESC, PRRG1, YWHAG, GALNT4, IRF1, ANO6, ERV3-1, SYNGR3, SLC2A4RG, FAM234B, ZNHIT2, WDR54, RAP1GAP,
OTULINL, ARL2BP, YPEL2, FHOD1, RMDN3, LRRC26, SPA17, HEY2, LRIG1, MKX, MMD, DIP2B, ANKLE2, RAB29, CEBPB, FKBP2, RAB22A, ATXN1, H2AC25, HK1, IFNAR1, YIPF1, CEACAM5, HMMR, PLA2G10,
NFKBIA, HOMER2, CDCA7, GOLT1A, E2F2, PHLPP2, CYB5D1, RHPN2, APOE, CLDND1, LMO4, NES, FXYD4, UROS, DEFB124, JAK1, HDGF, S100P, POLE2, MGST3, TIMM10, GLCE, FBXW9, RRP7A, PAWR,
NELFE, SYNJ2, RERG, CENPN, PRR3, PPT1, HCAR1, CDC50A, TOB1, HEBP1, SFN, TXNL4A, CDH1, ARHGEF2, HECTD1, PUM2, TNFRSF18, DOC2B, H3C4, EIF2AK3, BTBD6, CDC42EP2, FBXO32, AGR3, NIBAN1,
ANKRD34A, SPATS2L, CMBL, EGR1, F12, SKP1, GCN1, YRDC, SFXN2, SCARB1, DDX46, MGAT4A, LGMN, FSTL3, SLC7A2, CNN3, PRKCE, HSDL1, CDCA3, ESR1, GARRE1, ZSWIM6, DOK7, SIPA1L2, GNL1,
RFTN1, TCF3, SOX2, GCHFR, IL20, PPM1F, IGFBP2, FUCA1, GPX2, PRCP, DLL1, NOMO3, KAZALD1, PBK, UBE2H, SEPHS1, SEC61A2, STAG3L3, DUSP1, TRAFD1, RDH10, VPS26C, KRT6A, CMTR2, NCAPD2,
RIPPLY3, HNRNPA2B1, SPRED1, IPO11, FLJ35390, FAM3C, MYC, NECTIN4, CAPN2, TRPM4, NMRAL1, FAR1, FDPS, MIR21, TMEM181, HECW2, ULBP2, CKAP4, SH2D4A, ALOX5AP, BTF3L4, GTF2IP1, WIPI1, ASCL1, LHFPL2,
ABHD12, GNPNAT1, DCAF7, GATB, CBR1, LGALS3BP, KLHL5, NDUFA6, SCARB2, SLC9D1, HES1, PGR, TOM1L2, CHIC2, FBN2, PAPLN, TMEM40, LYN, UPK1A, PAPSS2, SERBP1, GALNT6, HSF2, KCTD13, PMVK,
ACTA2, NMD3, AXIN2, GUCY1A2, MSX1, MCM2, ZSWIM8, WEE1, SOWAHC, LOC81691, NDUFA8, SLC2A1, SMAD7, PRICKLE2, ST3GAL5, EXOSC2, ITGAV, PLAT, CAMTA1, RAB32, ELP2, ZC3H12A, MUC1, RND1, CKB,
PDZK1, LRRFIP2, TLE1, PGM2, CAVIN1, APP, SHTN1, H2BC4, NR2F2, QSOX1, NPC1, SCAPER, ZNF106, SLC25A10, TRNP1, ENPP1, CCP110, PSMB6, CEMIP2, PABPC1, H2AC6, KIDINS220, MRPL22, ANKRD46, ABHD2
